Set: PRSS2
Species: Homo sapiens
Database: Harmonizome dataset LINCS L1000 CMAP CRISPR Knockout Consensus Signatures
Description: protease, serine, 2 (trypsin 2). This gene belongs to the trypsin family of serine proteases and encodes anionic trypsinogen. It is part of a cluster of trypsinogen genes that are located within the T cell receptor beta locus. Enzymes of this family cleave peptide bonds that follow lysine or arginine residues. This protein is found at high levels in pancreatic juice and its upregulation is a characteristic feature of pancreatitis. This protein has also been found to activate pro-urokinase in ovarian tumors, suggesting a function in tumor invasion. In addition, this enzyme is able to cleave across the type II collagen triple helix in rheumatoid arthritis synovitis tissue, potentially participating in the degradation of type II collagen-rich cartilage matrix. Alternative splicing results in multiple transcript variants.[provided by RefSeq, Jan 2015] (NCBI Entrez Gene Database, 5645)
Link: https://ncbi.nlm.nih.gov/gene/5645
Set type: gene perturbation
Association: gene-gene associations by differential expression of gene A following perturbation of gene B
Measurement: gene expression by L1000 assay

Increased expression (250):
CXCL8, TACSTD2, S100A7, RPS4Y1, HSPA1A, CCL20, LAMP3, TXNDC9, LAMB3, KLK10, MVP, LGALS4, SERPINB9, LRP4, POLG2, CXCL1, TUBB2A, CXCL5, JPT1, IFI27, NSG1, ETFB, LSM5, SHC1, LGALS13,
ALDOB, AQP3, CYP3A5, CXADR, CXCL14, EPCAM, KLF6, IRF7, TNIP1, GJA1, AKR1B10, MYH10, RHCG, SLC47A1, PSMD10, PDZK1IP1, SORD, HMGA1, DNAJC12, TDO2, CALB1, EGR3, PITPNC1, ARHGEF3, ZMYM2,
EIF5A, QPCT, RPS6KA1, GPR137B, TOX3, RAI14, IFIT1, S100A2, SNHG32, SCEL, MMP10, LASP1, NQO2, AGRN, LEF1, TBC1D31, GCNT3, F2RL1, TSPAN8, MAL, ISG20, SELL, CEMIP, TAC1, H2AC6,
SLC7A11, HOMER1, BTG1, UCHL1, KYNU, BPHL, F2R, SRC, ADD3, PHLDA1, CSTB, ITGB4, UPP1, NPEPL1, AHNAK2, FXR1, IL1A, DUOX2, SLC6A14, TUBB2B, NR0B1, ROBO1, POLR1D, SARS1, ATG3,
ASS1, PSAP, RPS27L, KLK11, DAXX, CX3CL1, PDGFA, METTL5, AP2B1, INPP4B, TM4SF4, ECM1, NT5E, MYO1B, CAST, CCNI, IFI44, ISG15, CAMK2N1, BIRC3, RALA, SLC67A1, LHFPL6, EIF5, DDX42,
KHDRBS3, DUSP5, SERPINB6, IFI6, BCHE, INAVA, MRPS16, CLCA2, SMAD3, CDKN1A, NID1, IGFBP2, GSK3B, TYRP1, S100A8, HDAC9, PRAME, MMP11, CHAC1, CREB3L1, CDH1, LBH, NAP1L1, VNN1, TSPAN13,
COL18A1, CXCL6, LIG1, TAF15, NEAT1, ATOX1, EIF1AY, ANTXR1, MCL1, FOSB, DPEP1, SEZ6L2, CD58, HAL, ITPR3, AKR1C1, SDC1, STEAP1, STAG2, XPO7, MAST4, CCDC90B, ACE2, MYO1C, PHF11,
TBX2, IL36G, LAMC2, GALNT14, MARCKS, CCNA2, TNFSF10, DARS1, RCAN1, BAX, BCAT1, TICAM1, CEBPG, SGPL1, SPRR1B, PLEKHA5, TRIM22, PTH1R, RNF7, CYP24A1, BAG6, IL1RN, PCSK1N, HSP90B2P, COL11A1,
DDX50, MCM2, ABLIM1, TRAF4, PLAU, HIVEP2, CXCL2, RHOBTB3, CLTB, ASCL1, CELSR2, CD55, DIAPH2, DNM1L, BEX4, NBR1, PIEZO1, ASAP1, NSA2, UBFD1, ZNF84, POU4F1, NPTX2, DMAC2L, ATXN3,
H2BC12, MX1, BCL11B, SETD5, OGA, NFKBIA, LIF, KRT6A, AMMECR1, MINK1, VAMP8, EMP2, UCP2, SMARCA1, CGGBP1, EIF3M, HSPH1, SELE, STK10, AIM2, LDLR, BSDC1, FDXR, CARHSP1, PMAIP1

Decreased expression (247):
PCNA CHI3L1 LTF PMP22 TPSAB1 CD163 MAP7 SCGB1D2 RNASE1 RARRES1 VSIG4 TYMS LPAR1 SLC1A3 KIF20A SNRPB ADIRF C1QA VTCN1 CD14 MAOB KANK1 MB CLU FCER1G
PLTP GAS1 RFC5 MS4A6A APMAP C1QB TMEM230 MMP9 TYROBP POSTN SLC5A6 PCLAF KCNJ2 YTHDF1 WFDC2 SCGB2A1 TMEM165 FCGR2A SLC26A2 CPA3 ARHGAP44 CDS2 TCN1 SLC16A1 IDH3B
SUB1 UAP1 MT1M SERPING1 SLA GNE DAB2 PPIC FEN1 PDLIM3 ANPEP MLLT3 ITGAM CFH LMNB2 MCM6 EFEMP1 PTP4A2 PCSK6 STK26 EFHC2 SKP2 DIXDC1 ID1 COL6A2
MFAP5 CPB1 ATP8A1 CENPE PRPF4 SOD2 MEIS2 PHACTR2 CRNKL1 CDK2AP1 BTBD3 CFD CAMP STAB1 SLCO4A1 DAPK1 DPYSL3 NOP56 MACROH2A1 C3 ZMIZ1 TMSB15A CILP ALOX5AP TMEM158
MS4A3 MS4A4A CD177 NDP GINS1 CD9 PPARG ACTC1 CDCA4 PDE4DIP SLN SIRT3 SLPI TTN SDC2 MKKS HK2 GOT2 SPRY1 ADARB1 MKNK1 PAX6 GRIA2 PIP ALOX5
S100A4 PTGIS CREB3L2 COL6A1 SLC27A3 FBLN1 TACC1 LDOC1 MYB SNX5 CEP55 TMPRSS4 KDELR3 SLCO2B1 CCP110 PLA2G2A GATA6 KLHL9 ENC1 DNAJB6 MCM5 HLA-DQA1 DPYD F3 TMT1A
HDC H2AZ2 NDRG2 C1R HMGB2 SLC24A3 OSBPL1A TMEM45A TUBB4B COBL CSF2RB CDKN2C SLC2A3 QKI H2AX RANBP1 HBD COMP CHKB TRIP13 AQP8 CDA KIF1B LEPR MS4A12
PYGL SLC35D1 ACOX3 PLCB1 GYG1 PRC1 CA4 GUSB MARCHF2 SERPINE2 TENT4A GALNT12 SCARA3 TAGLN ABCA8 SUV39H1 PTPRA CYB5R2 NNMT ZEB1 SLC39A8 STEAP3 SLC31A2 AKAP8 NPTN
CP ZBTB18 CCL4 PAFAH1B1 WASHC5 RTN1 CD320 PXDN RGS1 PLIN1 LDB3 NCAPD3 SMC5 SYT1 CA2 DMD F13A1 PSIP1 HMGCS2 TARP FPR1 UGDH CCL13 CHD7 ASPM
TPD52L1 TM6SF1 SAMSN1 PER2 TGM2 FCGR2B TOB1 PAXIP1 CD209 TOB2 RAB8A PDGFRA PTPRK BEX3 PTTG1IP H2AZ1 CPOX NPC1 CAAP1 FRZB BPI KCTD9
